Set: BRD-K67537649_-666_MCF7_6.0_h_10.0_um
Species: Homo sapiens
Database: Harmonizome dataset LINCS L1000 CMAP Signatures of Differentially Expressed Genes for Small Molecules
Set type: small molecule perturbation
Association: gene-small molecule associations by differential expression of gene following small molecule perturbation
Measurement: gene expression by L1000 assay

Increased expression (48):
- PI3 (peptidase inhibitor 3)
- CRY1 (cryptochrome circadian regulator 1)
- KRT6B (keratin 6B)
- SORBS1 (sorbin and SH3 domain containing 1)
- TLCD3A (TLC domain containing 3A)
- DDIT4 (DNA damage inducible transcript 4)
- MICALL1 (MICAL like 1)
- RPS11 (ribosomal protein S11)
- CAB39 (calcium binding protein 39)
- HOMER1 (homer scaffold protein 1)
- IER3 (immediate early response 3)
- FLNA (filamin A)
- RBM47 (RNA binding motif protein 47)
- COL14A1 (collagen type XIV alpha 1 chain)
- SLC25A13 (solute carrier family 25 member 13)
- LPL (lipoprotein lipase)
- 1060P11.3
- COL9A3 (collagen type IX alpha 3 chain)
- KRT14 (keratin 14)
- PLTP (phospholipid transfer protein)
- XPO7 (exportin 7)
- MCL1 (MCL1 apoptosis regulator, BCL2 family member)
- S100A7 (S100 calcium binding protein A7)
- H1-0 (H1.0 linker histone)
- S100A2 (S100 calcium binding protein A2)
- LY6D (lymphocyte antigen 6 family member D)
- COCH (cochlin)
- EIF5A (eukaryotic translation initiation factor 5A)
- BACE2 (beta-secretase 2)
- HSPA1A (heat shock protein family A (Hsp70) member 1A)
- SYNM (synemin)
- LAMC1 (laminin subunit gamma 1)
- SOX4 (SRY-box transcription factor 4)
- RPL38 (ribosomal protein L38)
- RHCG (Rh family C glycoprotein)
- FOSL1 (FOS like 1, AP-1 transcription factor subunit)
- NFKBIA (NFKB inhibitor alpha)
- KRT18 (keratin 18)
- TMEM45A (transmembrane protein 45A)
- BIRC3 (baculoviral IAP repeat containing 3)
- SFRP1 (secreted frizzled related protein 1)
- TNC (tenascin C)
- DUSP5 (dual specificity phosphatase 5)
- KRT17 (keratin 17)
- ACKR1 (atypical chemokine receptor 1 (Duffy blood group))
- FSD1 (fibronectin type III and SPRY domain containing 1)
- CRISPLD2 (cysteine rich secretory protein LCCL domain containing 2)
- HOOK2 (hook microtubule tethering protein 2)

Decreased expression (23):
AKR1C3 ANGPT1 ANXA1 CBFA2T3 CEP70 CPE DNAJC15 FCER1A GSTA1 HBB HMGCR HOXB6 IDI1 IKZF1 INSIG1 LMO3 LOX MSMO1 SORL1 SULF1 TNFSF4 TRD XIST
